Gene set: Triclosan_HS-578T
Species: Homo sapiens
Database: Harmonizome dataset Tahoe Therapeutics Tahoe 100M Perturbation Atlas
Description: Triclosan perturbation in HS-578T cell line (Tahoe Therapeutics)
Set type: drug perturbation
Association: gene-drug perturbation associations by differential expression of gene following drug perturbation
Measurement: gene expression by RNA-seq

Increased expression (100):
- HSP90B1 (heat shock protein 90 beta family member 1)
- SPARC (secreted protein acidic and cysteine rich)
- HSP90AB1 (heat shock protein 90 alpha family class B member 1)
- IGFBP3 (insulin like growth factor binding protein 3)
- STC1 (stanniocalcin 1)
- GOLGA4 (golgin A4)
- CADM1 (cell adhesion molecule 1)
- NPM1 (nucleophosmin 1)
- GOLGB1 (golgin B1)
- UBR5 (ubiquitin protein ligase E3 component n-recognin 5)
- TMEM158 (transmembrane protein 158)
- HYCC1 (hyccin PI4KA lipid kinase complex subunit 1)
- ASPH (aspartate beta-hydroxylase)
- TPR (translocated promoter region, nuclear basket protein)
- CANX (calnexin)
- JARID2 (jumonji and AT-rich interaction domain containing 2)
- CTNNA1 (catenin alpha 1)
- ZC3HAV1 (zinc finger CCCH-type containing, antiviral 1)
- NUCB2 (nucleobindin 2)
- PPP1R15A (protein phosphatase 1 regulatory subunit 15A)
- TMF1 (TATA element modulatory factor 1)
- TTC3 (tetratricopeptide repeat domain 3)
- ANXA1 (annexin A1)
- CXCL8 (C-X-C motif chemokine ligand 8)
- BNIP3L (BCL2 interacting protein 3 like)
- PSD3 (pleckstrin and Sec7 domain containing 3)
- AKAP9 (A-kinase anchoring protein 9)
- BZW1 (basic leucine zipper and W2 domains 1)
- HSPA9 (heat shock protein family A (Hsp70) member 9)
- GARS1 (glycyl-tRNA synthetase 1)
- SEC63 (SEC63 protein translocation regulator)
- CSDE1 (cold shock domain containing E1)
- PDIA3 (protein disulfide isomerase family A member 3)
- PDIA6 (protein disulfide isomerase family A member 6)
- AKAP12 (A-kinase anchoring protein 12)
- PGM3 (phosphoglucomutase 3)
- HYOU1 (hypoxia up-regulated 1)
- HILPDA (hypoxia inducible lipid droplet associated)
- MTDH (metadherin)
- PICALM (phosphatidylinositol binding clathrin assembly protein)
- CLTC (clathrin heavy chain)
- UBR4 (ubiquitin protein ligase E3 component n-recognin 4)
- COPA (coat protein complex I subunit alpha)
- SFPQ (splicing factor proline and glutamine rich)
- EIF3A (eukaryotic translation initiation factor 3 subunit A)
- DNAJC5 (DnaJ heat shock protein family (Hsp40) member C5)
- SERPINE2 (serpin family E member 2)
- ATM (ATM serine/threonine kinase)
- SIK3 (SIK family kinase 3)
- FBN1 (fibrillin 1)
- GNL2 (G protein nucleolar 2)
- PSME4 (proteasome activator subunit 4)
- COPB1 (coat protein complex I subunit beta 1)
- ARFGEF1 (ARF guanine nucleotide exchange factor 1)
- DSTN (destrin, actin depolymerizing factor)
- TMEM41B (transmembrane protein 41B)
- HNRNPR (heterogeneous nuclear ribonucleoprotein R)
- XRN2 (5'-3' exoribonuclease 2)
- C6orf62 (chromosome 6 open reading frame 62)
- RABGEF1 (RAB guanine nucleotide exchange factor 1)
- PLEKHA4 (pleckstrin homology domain containing A4)
- OSBPL8 (oxysterol binding protein like 8)
- NAP1L1 (nucleosome assembly protein 1 like 1)
- CHD1 (chromodomain helicase DNA binding protein 1)
- MLEC (malectin)
- LIMS1 (LIM zinc finger domain containing 1)
- MSN (moesin)
- RND3 (Rho family GTPase 3)
- ENO1 (enolase 1)
- NAMPT (nicotinamide phosphoribosyltransferase)
- ANKHD1 (ankyrin repeat and KH domain containing 1)
- GBE1 (1,4-alpha-glucan branching enzyme 1)
- TPM3 (tropomyosin 3)
- REV3L (REV3 like, DNA directed polymerase zeta catalytic subunit)
- MYL6 (myosin light chain 6)
- KDM2A (lysine demethylase 2A)
- ZSWIM6 (zinc finger SWIM-type containing 6)
- ATF4 (activating transcription factor 4)
- KIF5B (kinesin family member 5B)
- SP100 (SP100 nuclear body protein)
- SUCO (SUN domain containing ossification factor)
- PDIA5 (protein disulfide isomerase family A member 5)
- EIF4G1 (eukaryotic translation initiation factor 4 gamma 1)
- TTC28 (tetratricopeptide repeat domain 28)
- PPP1R12A (protein phosphatase 1 regulatory subunit 12A)
- MYADM (myeloid associated differentiation marker)
- TAF1D (TATA-box binding protein associated factor, RNA polymerase I subunit D)
- BIRC6 (baculoviral IAP repeat containing 6)
- YME1L1 (YME1 like 1 ATPase)
- TLN1 (talin 1)
- DST (dystonin)
- CD55 (CD55 molecule (Cromer blood group))
- DNAJC3 (DnaJ heat shock protein family (Hsp40) member C3)
- GNL3 (G protein nucleolar 3)
- MBNL1 (muscleblind like splicing regulator 1)
- CALR (calreticulin)
- PJA2 (praja ring finger ubiquitin ligase 2)
- IARS1 (isoleucyl-tRNA synthetase 1)
- ERC1 (ELKS/RAB6-interacting/CAST family member 1)
- PPP1CB (protein phosphatase 1 catalytic subunit beta)

Decreased expression (100):
- GAPDH (glyceraldehyde-3-phosphate dehydrogenase)
- MT2A (metallothionein 2A)
- FN1 (fibronectin 1)
- COL1A1 (collagen type I alpha 1 chain)
- TMSB10 (thymosin beta 10)
- FTL (ferritin light chain)
- CD44 (CD44 molecule (IN blood group))
- VIM (vimentin)
- RPL35A (ribosomal protein L35a)
- MT1X (metallothionein 1X)
- LGALS1 (galectin 1)
- COL6A3 (collagen type VI alpha 3 chain)
- RPS19 (ribosomal protein S19)
- MARCKS (myristoylated alanine rich protein kinase C substrate)
- TPM4 (tropomyosin 4)
- EXT1 (exostosin glycosyltransferase 1)
- LOC112694756 (uncharaterized LOC112694756)
- TRIO (trio Rho guanine nucleotide exchange factor)
- PKM (pyruvate kinase M1/2)
- COL5A1 (collagen type V alpha 1 chain)
- RPLP1 (ribosomal protein lateral stalk subunit P1)
- LTBP1 (latent transforming growth factor beta binding protein 1)
- SMAD3 (SMAD family member 3)
- PLOD2 (procollagen-lysine,2-oxoglutarate 5-dioxygenase 2)
- HSPA5 (heat shock protein family A (Hsp70) member 5)
- S100A9 (S100 calcium binding protein A9)
- RPL19 (ribosomal protein L19)
- ECE1 (endothelin converting enzyme 1)
- YWHAZ (tyrosine 3-monooxygenase/tryptophan 5-monooxygenase activation protein zeta)
- ACTG1 (actin gamma 1)
- RPL28 (ribosomal protein L28)
- CSF1 (colony stimulating factor 1)
- IER3 (immediate early response 3)
- ZBTB20 (zinc finger and BTB domain containing 20)
- RPL8 (ribosomal protein L8)
- RPS8 (ribosomal protein S8)
- HLA-B (major histocompatibility complex, class I, B)
- TAPBP (TAP binding protein)
- RUNX1 (RUNX family transcription factor 1)
- FTH1 (ferritin heavy chain 1)
- RPS20 (ribosomal protein S20)
- TIMP1 (TIMP metallopeptidase inhibitor 1)
- AHNAK (AHNAK nucleoprotein)
- RPLP2 (ribosomal protein lateral stalk subunit P2)
- RPS15 (ribosomal protein S15)
- RPL32 (ribosomal protein L32)
- S100A10 (S100 calcium binding protein A10)
- CYB5R3 (cytochrome b5 reductase 3)
- DLG1 (discs large MAGUK scaffold protein 1)
- SLC25A37 (solute carrier family 25 member 37)
- MTSS1 (MTSS I-BAR domain containing 1)
- LOXL2 (lysyl oxidase like 2)
- PXDN (peroxidasin)
- ICAM1 (intercellular adhesion molecule 1)
- TRPS1 (transcriptional repressor GATA binding 1)
- PRELID2 (PRELI domain containing 2)
- GLIS3 (GLIS family zinc finger 3)
- RPS14 (ribosomal protein S14)
- RPL23 (ribosomal protein L23)
- RPS23 (ribosomal protein S23)
- EGR1 (early growth response 1)
- RPL12 (ribosomal protein L12)
- FNDC3B (fibronectin type III domain containing 3B)
- SLC39A14 (solute carrier family 39 member 14)
- MYO10 (myosin X)
- RPS5 (ribosomal protein S5)
- RPL34 (ribosomal protein L34)
- ALCAM (activated leukocyte cell adhesion molecule)
- UBE2E2 (ubiquitin conjugating enzyme E2 E2)
- RICTOR (RPTOR independent companion of MTOR complex 2)
- UBA52 (ubiquitin A-52 residue ribosomal protein fusion product 1)
- RPS16 (ribosomal protein S16)
- RPS21 (ribosomal protein S21)
- RPL36 (ribosomal protein L36)
- KLF7 (KLF transcription factor 7)
- BHLHE40 (basic helix-loop-helix family member e40)
- WWTR1 (WW domain containing transcription regulator 1)
- RPS11 (ribosomal protein S11)
- PTMA (prothymosin alpha)
- COL1A2 (collagen type I alpha 2 chain)
- PLEC (plectin)
- MAP4 (microtubule associated protein 4)
- ADAM12 (ADAM metallopeptidase domain 12)
- PFN1 (profilin 1)
- MAML2 (mastermind like transcriptional coactivator 2)
- TPM1 (tropomyosin 1)
- ZBTB38 (zinc finger and BTB domain containing 38)
- MYH9 (myosin heavy chain 9)
- RPL5 (ribosomal protein L5)
- ANXA2 (annexin A2)
- RPS13 (ribosomal protein S13)
- SH3PXD2B (SH3 and PX domains 2B)
- HMGA2 (high mobility group AT-hook 2)
- SLC6A6 (solute carrier family 6 member 6)
- MYO9B (myosin IXB)
- SH3BGRL3 (SH3 domain binding glutamate rich protein like 3)
- IFITM3 (interferon induced transmembrane protein 3)
- YBX1 (Y-box binding protein 1)
- F3 (coagulation factor III, tissue factor)
- ANTXR2 (ANTXR cell adhesion molecule 2)
